Set: CPC006 NCIH1694 6H-BRD-K57080016-80.0
Species: Homo sapiens
Database: Enrichr library LINCS L1000 Chem Pert
Set type: genes differentially expressed after treatment with a drug or compound
Resource: https://clue.io/

Up-regulated or higher (87):
- ALDH18A1 (aldehyde dehydrogenase 18 family member A1)
- ALDOC (aldolase, fructose-bisphosphate C)
- AMPD2 (adenosine monophosphate deaminase 2)
- APMAP (adipocyte plasma membrane associated protein)
- APOOL (apolipoprotein O like)
- ARHGAP33 (Rho GTPase activating protein 33)
- ARHGEF17 (Rho guanine nucleotide exchange factor 17)
- ARID4A (AT-rich interaction domain 4A)
- ASAH1 (N-acylsphingosine amidohydrolase 1)
- ASMT (acetylserotonin O-methyltransferase)
- ATAD2 (ATPase family AAA domain containing 2)
- ATG9A (autophagy related 9A)
- ATP8A1 (ATPase phospholipid transporting 8A1)
- B4GALT1 (beta-1,4-galactosyltransferase 1)
- B9D2 (B9 domain containing 2)
- BAHCC1 (BAH domain and coiled-coil containing 1)
- BCLAF1 (BCL2 associated transcription factor 1)
- BGN (biglycan)
- BNIP3 (BCL2 interacting protein 3)
- BRF2 (BRF2 general transcription factor IIIB subunit)
- BUB1 (BUB1 mitotic checkpoint serine/threonine kinase)
- C6orf62 (chromosome 6 open reading frame 62)
- CD3G (CD3 gamma subunit of T-cell receptor complex)
- CD4 (CD4 molecule)
- CDC14B (cell division cycle 14B)
- CEP135 (centrosomal protein 135)
- CERS4 (ceramide synthase 4)
- CHD4 (chromodomain helicase DNA binding protein 4)
- CHD8 (chromodomain helicase DNA binding protein 8)
- CLIC1 (CLIC family member 1)
- CREB3L1 (cAMP responsive element binding protein 3 like 1)
- DBH (dopamine beta-hydroxylase)
- DSP (desmoplakin)
- EGOT (eosinophil granule ontogeny transcript)
- ENPP1 (ectonucleotide pyrophosphatase/phosphodiesterase 1)
- EPS8 (EGFR pathway substrate 8, signaling adaptor)
- GABBR2 (gamma-aminobutyric acid type B receptor subunit 2)
- GFAP (glial fibrillary acidic protein)
- GINS1 (GINS complex subunit 1)
- GNAI3 (G protein subunit alpha i3)
- GNL3L (G protein nucleolar 3 like)
- GUF1 (GTP binding elongation factor GUF1)
- HDC (histidine decarboxylase)
- HLA-DRA (major histocompatibility complex, class II, DR alpha)
- HTT (huntingtin)
- INHBE (inhibin subunit beta E)
- ITGB5 (integrin subunit beta 5)
- ITGB6 (integrin subunit beta 6)
- KCNJ1 (potassium inwardly rectifying channel subfamily J member 1)
- KCNJ12 (potassium inwardly rectifying channel subfamily J member 12)
- KIAA0485
- LCK (LCK proto-oncogene, Src family tyrosine kinase)
- LOC100507009
- MFNG (MFNG O-fucosylpeptide 3-beta-N-acetylglucosaminyltransferase)
- MRPL24 (mitochondrial ribosomal protein L24)
- NPBWR2 (neuropeptides B and W receptor 2)
- NR2F6 (nuclear receptor subfamily 2 group F member 6)
- NRG1 (neuregulin 1)
- NRP1 (neuropilin 1)
- NUDT21 (nudix hydrolase 21)
- OR2W1 (olfactory receptor family 2 subfamily W member 1)
- PDE4DIP (phosphodiesterase 4D interacting protein)
- PDIA6 (protein disulfide isomerase family A member 6)
- PDPK1 (3-phosphoinositide dependent protein kinase 1)
- PIGF (phosphatidylinositol glycan anchor biosynthesis class F)
- PMP22 (peripheral myelin protein 22)
- PNLIPRP2 (pancreatic lipase related protein 2 (gene/pseudogene))
- PPFIBP2 (PPFIB scaffold protein 2)
- PPIA (peptidylprolyl isomerase A)
- RARB (retinoic acid receptor beta)
- RASGRF1 (Ras protein specific guanine nucleotide releasing factor 1)
- RPL31 (ribosomal protein L31)
- SLC66A2 (solute carrier family 66 member 2)
- SMG7-AS1 (SMG7 antisense RNA 1)
- TMEM161A (transmembrane protein 161A)
- TMEM230 (transmembrane protein 230)
- TOR1AIP1 (torsin 1A interacting protein 1)
- TOX4 (TOX high mobility group box family member 4)
- UTP25 (UTP25 small subunit processome component)
- WDR26 (WD repeat domain 26)
- XPNPEP2 (X-prolyl aminopeptidase 2)
- ZNF783 (zinc finger protein 783)
- ZNF787 (zinc finger protein 787)
- ZNF79 (zinc finger protein 79)
- ZNHIT2 (zinc finger HIT-type containing 2)
- ZNHIT3 (zinc finger HIT-type containing 3)
- ZNHIT6 (zinc finger HIT-type containing 6)

Down-regulated or lower (75):
ANKRA2 ATP9A ACO2 MICALL1 PARP1 ID4 ASAP3 CYP2E1 ANK1 FOLR1 EIF4EBP1 COPZ1 C3 KAT6A CADM4 ADGRE3 PIN1 CDS1 BNC2 SYTL2 ARL3 ASPH FAM53B CTNND1 IPO7
DHDDS RELB TCEA2 CDK9 PRKCD OSBPL7 HAUS7 FGFR4 CUL4B SYNRG BTD KAT8 TARBP1 TSPAN4 CYP4A11 ESRRA HNRNPH2 CMPK1 PEX5 RFC2 PWP1 IFT122 AOX1 CHI3L1 CILP
ARFGAP1 SATB1 INO80B ITGB4 ALOX5AP CTSL IFNA14 ZNF821 EPHB1 CCNH ADI1 AOAH CCL8 H2AC13 ANKRD34C SYT1 GABRR2 TIMM22 ELAVL1 COPS2 BAD C2CD2 APBB2 CFAP68 EFNB2
